CGP-60474
Homo sapiens, Enrichr library LINCS L1000 Chem Pert Consensus Sigs

Set type: genes differentially expressed after treatment with a drug or compound
Resource: https://maayanlab.cloud/sigcom-lincs/#/Download

Up-regulated or higher (244):
ANAPC13, PHKB, PCOLCE2, HIP1, SOX17, SPCS1, DRAP1, ALDH5A1, LRRC17, CYCS, TMEM45A, CILP, TCTN3, BSCL2, GGCX, SNX10, LDOC1, ABHD14A, ANXA11, POLD2, NPDC1, TSPAN4, SUCLG2, CRTAP, SPARCL1,
TAP2, LRRFIP1, ATP5F1D, LRPAP1, EGR1, DNASE1L1, MAOA, LAMA5, APLP2, ALDH6A1, SLC75A1, REG1A, LAMP1, TPD52, MEIS1, GDE1, ASPN, ACP1, RNF130, QDPR, IFITM1, ESR1, VEGFB, WASF3, BACE2,
IFITM3, P4HTM, COL6A1, ACADM, COL5A2, OXCT1, ATP6V0E2, ALDH1A2, ADH1B, ECHDC2, REEP5, COL18A1, NDUFA7, ADD3, COX17, SDC2, TMEM147, STEAP1, RPIA, SDF4, ATP6AP1, PYCR1, PPT1, COL6A3, NRP1,
CARS2, MAGT1, CTTN, COL11A1, MCUR1, ALDH1A3, VAMP7, MSN, CD302, CFI, PSME1, FOSB, HMGN5, CALD1, DNPH1, MXRA5, F2R, SLC19A1, ISG15, SFRP4, AGRN, CTSO, GALNT12, TSPAN7, PFKM,
NDUFA1, STC1, FAM162A, DDOST, MYO1B, PLAU, TMSB15A, MYCBP, UCHL1, GPX1, AHCY, COL1A2, FBP1, LTA4H, NDUFA3, TSPAN3, NETO2, PIGT, CEP70, FMO2, ITGB5, ERO1A, TCTN1, ADCY7, TSPAN1,
SORD, ATRAID, EVL, TRMT2B, ASAH1, SCP2, FOLR1, ENOSF1, SPG11, EPHX1, HLA-DQA1, DCTD, RAMP1, EHMT2, BCAP31, GPNMB, NAA10, GPM6A, RER1, AQP9, CETN2, MAN2B1, EPCAM, METRN, FABP4,
FLNA, GPI, SPATS2L, IFITM2, TGFA, CHPF, BSG, TRAP1, NGRN, OVGP1, SSR4, OGFOD3, CTSC, PLS3, SERPING1, MDFIC, THY1, POLR2L, HPRT1, HEXA, RBP1, NQO2, POLR2I, EGFL6, GANAB,
ANXA5, COLEC12, AP3S1, SLC39A8, FKBP10, P4HA1, TXN, SEL1L3, SERPINE2, HSD17B4, IDS, F12, GUK1, TBC1D9B, ADK, ITFG1, RGS5, ATP6V0B, GUCY1A1, CYP2J2, PROS1, ENPEP, FAM120A, HLA-DPB1, CD320,
AKR7A3, DNAJC10, PLVAP, TMEM14B, RIDA, NENF, LEF1, EIF5A, NUCB1, COG5, GPC1, DVL1, SH3YL1, LIG1, EIF4G3, PSMB9, IFRD2, SMYD3, MAN2B2, CFD, SLC67A1, SKP1, FST, CLU, CTSZ,
AIDA, CCN1, ECM1, GUSB, CYBRD1, UQCRQ, IKZF1, COL6A2, IGFBP2, TMEM158, PDIA3, DYNLT3, PILRB, TFDP1, UBE2E3, FAM3C, PRAME, PLAT, APOM

Down-regulated or lower (249):
ABCF3, ABL1, ACBD3, ADGRG2, ADM, ADNP, AMIGO2, APEX1, ARFIP2, ARHGEF3, ARID4B, ATMIN, ATP1B1, AUTS2, BAG3, BAMBI, BLCAP, BTBD3, BTG1, BUB3, CALML3, CALML5, CANT1, CCNA2, CCNB2,
CDC20, CDC25A, CDC25B, CDC42EP4, CDCA4, CDK7, CDKN1A, CDKN1B, CDS2, CEACAM5, CEBPB, CHIC2, CHMP7, CHST2, CKS2, CLTA, CLTC, COIL, CRK, CRNKL1, CTCF, CX3CR1, DDIT4, DDX42, DKK1,
DLGAP5, DLK1, DNAJA1, DNAJB1, DUSP5, DYRK1A, EGLN2, EIF4A3, FASTKD5, FBL, FBXL14, FCGBP, FEM1B, FOXO1, FOXO3, FZD7, GABRP, GDI2, GLRX, GNE, GPSM2, GSPT2, HMGB2, HMGCS1, HMOX1,
HNRNPA1, HNRNPF, HOXA5, HSD17B2, HSPA1A, HSPA8, HSPH1, ID2, IDI1, IER5, IFRD1, IMP3, INSIG1, IRS2, IST1, ITPKB, IVNS1ABP, JCHAIN, JMJD6, JUND, KAT7, KEAP1, KLK5, KLK6, KPNA2,
KRT14, KRT15, KRT17, KRT23, LTF, LXN, MAPK6, MAPKAPK2, MARCKS, MARCKSL1, MAT2A, MED17, MKNK2, MRPS2, MRPS30, MSH6, MSMO1, MYBPC1, NARF, NDEL1, NEFH, NET1, NFIL3, NFKBIA, NGDN,
NKX3-1, NMI, NOL11, NOP56, NRBF2, NRIP1, NSFL1C, NUP50, NUP54, NUP62, NXF1, NXN, NXT1, OSER1, PANK2, PCNA, PDLIM5, PEG10, PHF20, PITPNB, PLAGL2, PLCXD1, PLIN2, PLK1, PLK2,
PNP, POU2AF1, PPFIBP2, PPM1D, PPP1R12A, PROM1, PSMD11, PSMD12, PSMG1, PSMG2, PTPRE, PTX3, PUF60, RAE1, RANBP6, RAP2B, RAPGEF2, RBM15, RBM22, RBM38, RET, RGS2, RIN2, RNF139, RNF19B,
RNF38, RNPS1, RPP38, RRAGC, RREB1, S100A7, SAP30, SCAND1, SCGB2A2, SCRG1, SERPINB5, SFN, SFPQ, SGK1, SIRT1, SIX2, SLC24A3, SLC25A44, SLC30A1, SLC38A2, SMAD7, SMG8, SNCAIP, SNRPB, SNRPB2,
SNW1, SOX4, SOX9, SRSF3, TAF5, TBP, TBPL1, TERF2IP, TFAP2C, TFB2M, TFIP11, TIMM9, TIPARP, TLE1, TMEM11, TMPO, TMX4, TOB1, TOB2, TP63, TRAPPC3, TRIM29, TUBA4A, TUBB3, TUBB4B,
TXLNA, UAP1, UBAP2, UBE2C, UBE2I, USP1, USP22, UTP3, VAPA, VCP, VEZF1, VPS26A, VPS37B, WDR6, WEE1, WTAP, XBP1, YTHDF1, YTHDF3, YY1AP1, ZBED5, ZC3H4, ZDHHC7, ZFP36L2
